Gene set: CPC014 HEPG2 6H-trichostatin a-10.0
Species: Homo sapiens
Database: Enrichr library LINCS L1000 Chem Pert
Set type: genes differentially expressed after treatment with a drug or compound
Resource: https://clue.io/

Up-regulated or higher (91):
ALAS1, ALDOB, AMPH, ANKMY1, ANXA7, APAF1, APBA1, APOE, APOOL, ARF3, ARG2, ARHGAP28, ARID1A, ATF7IP, AURKA, BAX, BCL6, BIRC2, BNIP3, BRD4, C11orf71, C2orf72, C5, CALCRL, CCDC59,
CCNA1, CCNA2, CD8B, CDKN2A, CDS2, CHRNA2, CIB2, CLEC16A, COL18A1, CPNE6, CREBL2, CTNNA1, DAPK1, DGCR8, DGKD, DHRS7, DMAC2, DNASE1L3, DOCK2, DST, DUSP1, EDNRA, EIF2D, ELOC, ELP4,
ERBB3, FBXO24, FOXO4, FRS2, GADD45A, GHR, GOLGA1, GRN, GTF2H3, HMBS, HNRNPH2, LAMA3, MAP3K4, MCOLN1, MELK, NIBAN1, NPY, NR0B1, NR0B2, PGM1, PHGDH, PLEKHJ1, PNLIPRP2, PRCP, PRKCQ,
PSMD4, RSU1, SDHB, SOD2, SPINK2, SQLE, SRC, ST3GAL6, TAF9B, TEDC2, WIPI1, ZNF451, ZNF821, ZNF83, ZNF862, ZNF91

Down-regulated or lower (87):
- AASDHPPT (aminoadipate-semialdehyde dehydrogenase-phosphopantetheinyl transferase)
- ACTN4 (actinin alpha 4)
- ADGRB1 (adhesion G protein-coupled receptor B1)
- ADM (adrenomedullin)
- ADSL (adenylosuccinate lyase)
- AP1M2 (adaptor related protein complex 1 subunit mu 2)
- AP2S1 (adaptor related protein complex 2 subunit sigma 1)
- APMAP (adipocyte plasma membrane associated protein)
- APOA1 (apolipoprotein A1)
- ARHGAP32 (Rho GTPase activating protein 32)
- ARHGAP33 (Rho GTPase activating protein 33)
- ASMT (acetylserotonin O-methyltransferase)
- ATF4 (activating transcription factor 4)
- ATP2B1 (ATPase plasma membrane Ca2+ transporting 1)
- ATP5MG (ATP synthase membrane subunit g)
- ATP6V0E1 (ATPase H+ transporting V0 subunit e1)
- AURKA (aurora kinase A)
- B3GALT1 (beta-1,3-galactosyltransferase 1)
- BAHCC1 (BAH domain and coiled-coil containing 1)
- BEX4 (brain expressed X-linked 4)
- BOP1 (BOP1 ribosomal biogenesis factor)
- CACNA1I (calcium voltage-gated channel subunit alpha1 I)
- CCDC88A (coiled-coil and HOOK domain protein 88A)
- CDC14B (cell division cycle 14B)
- CDC23 (cell division cycle 23)
- CDK5RAP3 (CDK5 regulatory subunit associated protein 3)
- CHD3 (chromodomain helicase DNA binding protein 3)
- CLCNKB (chloride voltage-gated channel Kb)
- CLEC7A (C-type lectin domain containing 7A)
- COA1 (cytochrome c oxidase assembly factor 1)
- COPE (coat protein complex I subunit epsilon)
- CRB1 (crumbs cell polarity complex component 1)
- CSPG5 (chondroitin sulfate proteoglycan 5)
- CTRL (chymotrypsin like)
- CUL9 (cullin 9)
- DBP (D-box binding PAR bZIP transcription factor)
- DMAC2L (distal membrane arm assembly component 2 like)
- DNAI2 (dynein axonemal intermediate chain 2)
- DNASE1L1 (deoxyribonuclease 1 like 1)
- EBP (EBP cholestenol delta-isomerase)
- EIF1AX (eukaryotic translation initiation factor 1A X-linked)
- EIF5A (eukaryotic translation initiation factor 5A)
- ELK4 (ETS transcription factor ELK4)
- ENPP1 (ectonucleotide pyrophosphatase/phosphodiesterase 1)
- EYA2 (EYA transcriptional coactivator and phosphatase 2)
- FAM149B1 (family with sequence similarity 149 member B1)
- FBXW10B (F-box and WD repeat domain containing 10B)
- FGA (fibrinogen alpha chain)
- FTSJ1 (FtsJ RNA 2'-O-methyltransferase 1)
- GABRR2 (gamma-aminobutyric acid type A receptor subunit rho2)
- GAPDH (glyceraldehyde-3-phosphate dehydrogenase)
- GATA1 (GATA binding protein 1)
- GNAT1 (G protein subunit alpha transducin 1)
- GNB1 (G protein subunit beta 1)
- GPR137 (G protein-coupled receptor 137)
- GTF2H5 (general transcription factor IIH subunit 5)
- HBB (hemoglobin subunit beta)
- HLA-DRA (major histocompatibility complex, class II, DR alpha)
- INTS9 (integrator complex subunit 9)
- KCND3 (potassium voltage-gated channel subfamily D member 3)
- L1CAM (L1 cell adhesion molecule)
- LOC100170939
- METRN (meteorin, glial cell differentiation regulator)
- METTL4 (methyltransferase 4, N6-adenosine)
- MYBL2 (MYB proto-oncogene like 2)
- MYO1F (myosin IF)
- MYOZ1 (myozenin 1)
- NOC2L (NOC2 like nucleolar associated transcriptional repressor)
- NOP56 (NOP56 ribonucleoprotein)
- NRP1 (neuropilin 1)
- NUSAP1 (nucleolar and spindle associated protein 1)
- PDE4DIP (phosphodiesterase 4D interacting protein)
- PGRMC1 (progesterone receptor membrane component 1)
- PIGF (phosphatidylinositol glycan anchor biosynthesis class F)
- PREPL (prolyl endopeptidase like)
- RFX5 (regulatory factor X5)
- RNH1 (ribonuclease/angiogenin inhibitor 1)
- RPAP1 (RNA polymerase II associated protein 1)
- SH3BP5 (SH3 domain binding protein 5)
- SMNDC1 (survival motor neuron domain containing 1)
- SPAG1 (sperm associated antigen 1)
- SUB1 (SUB1 regulator of transcription)
- TCERG1 (transcription elongation regulator 1)
- TDRD3 (tudor domain containing 3)
- USP14 (ubiquitin specific peptidase 14)
- WDR83OS (WD repeat domain 83 opposite strand)
- ZNF148 (zinc finger protein 148)
